# Atenolol-1000 mg/kg in CMC-Rat-Heart-3d

Organism: Rattus norvegicus
Source: Enrichr library DrugMatrix
Set type: genes differentially expressed in rat or human cells and tissues after a compound
Resource: https://ntp.niehs.nih.gov/drugmatrix/

Up-regulated or higher (298):
Eci3, Ccng1, Ngdn, Stau2, Slc25a20, Popdc2, Rpl29, Tceal8, Fgf9, Ankrd13c, Hdip1, Esd, Slc4a1ap, Mrps35, Lrpprc, Eif2b4, Auh, Perp, Tfrc, Glod5, Mrps30, Card19, Eif4ebp1, Uqcrh, Mlip,
Idh3a, Dennd5a, Itgb1bp2, Zfp36l1, Mybpc3, Adora3, Mtfp1, Etfb, Tpd52l1, Pdia3, Atp5mf, Micos10, Aqp7, Fh, Pxmp2, Rpl6, Lypla1, Dnajc8, Schip1, Polr2f, Ghdc, Psma4, Ndufb10, Slc30a9, Aldh6a1,
Smad5, Lmod2, Cmbl, Rpsa, Pde4dip, Grpel1, Ppargc1a, Suclg1, Prodh1, Cisd3, Ldhb, Mpc1, Coq3, Cd74, Fam162a, Kdelr2, Hddc3, Lamp1, Kmt5c, Son, Hmgn1, Aifm1, Ola1, Mmp2, Tarbp2,
Timm23, Rpl35a, Luc7l2, Nisch, Man1c1, Arf5, Eln, Stard7, Snrpb, Mcrip2, Tgoln2, Hadhb, Inhbe, Rps11, Cryab, Ryk, As3mt, Plbd1, Abhd8, Smarcd3, Ndufa5, Dhdds, Gypc, Serpini2, C1qbp,
Tmem65, Acat1, Hadh, Pdp1, Fmc1, Rnf130, Dcph1, Clta, Itga7, Mrpl32, Mdh1, Acta1, Ttc7b, Dusp11, Nptxr, Ldaf1, Akr1b1, Mrpl11, Timm10, Zfp638, Ckm, Tmem126a, Akap17a, Ran, Atp5f1a,
Casq2, Hypk, Qki, Pdlim1, Nek9, Pacc1, Actn2, Pecr, Hspa8, Ptcd3, Plpp7, Snrnp200, Cd63, Csrp3, Chchd3, Hsd17b10, Habp4, Alas1, Rbm39, Rreb1, Col6a3, Nme2, Mgp, Cav3, Psme2,
Tmem11, Ndufs6, Lgalsl, Kcna2, Rps3a, Mrps28, Ndufs2, Mrps18b, Katnbl1, Acsl1, Retsat, Dnaja2, Rpl13a, Mrpl42, Hk1, Mag, Asic3, Pfdn2, Cct2, Rpl32, Fundc1, Acadl, Rsrc2, Rps10, Mrps23,
Nipsnap1, Decr1, Pts, Scn4a, Commd8, Nptn, Htra3, Lgals1, Gbe1, Ppfibp1, Herpud1, Gclm, Hspb6, Fbxw11, Sod1, Mrps25, Sub1, Rbm8a, Actr3b, Rps5, Acadm, RGD1564906, Tacr1, Mrps5, Gmpr,
Mrps9, Arl6ip5, Chpt1, Acot13, Rbbp7, Rps7-ps20, Serbp1, Mtx2, Ccdc141, Vegfa, Psenen, Hrg, Sult1a1, Ccl6, Txlnb, Tspan12, Hspb3, Hand1, Lamtor2, Adsl, Mxd4, Uqcc2, Dusp2, Psmb4, Coq5,
Prkar1a, Rtn2, Gsta2, Tln2, Nop10, Tomm20, Tnni3, Ank2, Ndufaf3, Rps8, Ptpn11, Sulf2, Trnt1, Hrc, Hmgb1, Pln, Cdk19, Dapk1, Rpl23, Golga4, Med1, Ywhae, Cox6a2, Hmga2, Rps17,
Fitm2, Foxa3, Slc25a3, Rapgef5, Ndufb7, Pgap6, Pofut2, Capn15, Mfn2, Rnasek, Vps51, Uqcrc2, Rps19, Mrpl17, Cox8b, Trim72, Hspa5, Fth1, Acadvl, Prdx1, Mdh2, Adprhl1, Hspb7, Bag1, Hnrnpm,
Psma2, Rmdn1, Cox17, Zc3h15-ps3, Pnpla2, Atp5f1c, Banf1, Nexn, Pabir1, Shmt2, Fahd2a, Sesn1, LOC120102456, Cxxc5, Tbca, Cycs, Cox5a, Golm1, Psma6, Tpm1, Gatad2b, Arl8b, Kank1

Down-regulated or lower (302):
Arpin, Gnb1, Rack1, Lman1, Cog2, Cox7a2l, Sh3bgr, Plec, Tmem50b, Eef2, Ccnd2, Lgals3bp, Rhot1, Man2c1, Tcp11l2, Atp5f1d, Prph, Kcnk3, Ppp1r3c, Cox10, Postn, Srsf5, Klf6, Nfib, Ctbp1,
Sparc, Dusp3, Rnpep, Copa, Dram2, Timm8a1, St3gal6, Cnot8, Mylk3, Sod2, Sumo3, Klhl41, Acads, Psme3, Trim63, Itm2c, Sdhb, Atp5mc1, Cbx6, Flna, Psmd2, Tagln, Pnrc1, Stat3, Ucp2,
Ndufb11, Rcan2, Nid2, Creg1, Ppp1r18, Ltbp4, Nit1, Btbd1, Rps15, Clic2, Tle5, Rpl39, H1f0, Nudt4, Ehd4, Ccn2, Calm2, Macrod1, Cdv3l1, Ppa1, Sparcl1, S100a4, Rras2, Jup, Cdc42,
Smpd1, Mbd3, Snapin, Pdk1, Ctdsp1, Tmcc2, Rela, Dab2ip, Pnp, Eif4g2, Trim35, Plcg1, Tpm4, Bri3, Anp32e, Pgm2, Bsg, Cox7b, S100a1, LOC690109, Col4a1, Ddi2, Alas2, Camk1, Klc1,
Cops4, Tspan3, C1h19orf81, Tmem14c, Ivns1abp, Niban2, Ube2b, Phospho1, Dkk3, Git1, Alpk3, Rtl8a, Inha, Pcolce, St3gal5, Nrbp2, Sdcbp, Mrpl27, Slc6a8, Tsc22d1, Atp5po, Wdr13, Ivd, Ppp2ca, Pccb,
Abcc1, Bzw2, Pcmtd2, Irf7, Tmem38a, Dcn, Ppp1r12c, Gja1, Ccni, Sln, Tprg1l, Rps20, Atp6v1c1, Ehd2, S100a16, Tagln2, Adam15, Col4a5, Mrfap1, Cops9, Napa, Abcf1, Ddx6, Psmb3, Sae1,
Ndufa10l1, Cdipt, Pla2g5, Pdlim3, Selenof, Amfr, Selenow, Cavin1, Slc38a2, Kgd4, Coq10a, Atp5mc2, Pmvk, LOC100910973, Rhoc, Igfbp5, Tor1aip1, Gask1b, Pkig, Obscn, Pgk1, Nnt, Prdx2, Csrp1, Tns1,
Gpc1, G0s2, Gnpat, Serf2, Puf60, Amhr2, Selenop, Tpm2, Klf4, Mrpl16, Phldb1, Penk, Sdhd, Fhl1, Stmn1, Ibsp, Uso1, Mef2a, Tsen15, Phpt1, Osbpl9, Lamtor1, Sert1, Hprt1, Cisd1,
LOC100125365, Egln3, C17h6orf62-ps1, Ostf1, Txn1, Furin, Rhoa, Atp5mc3, Vim, Bckdhb, Atp2b1, Fhl2, Immt, Txnip, Larp4b, Samm50, Usp5, Armcx3, Ybx1, Tmem256, Coa5, Raly, Kmt5a, Calm3, Eif5,
Ndufb8, Xpo7, Csde1, Arid2, Apoo, Depp1, RGD1561181, Tubb5, Igfbp3, Hacd2, Dsp, Rps6, Rnf114, Palm2akap2, Maf1, Dstn, Hmgn3, Ciapin1, Tpt1, Ctnnal1, Higd2a, Ndufb5, Ldha, Hspb8, Pgam1,
Npc2, Psmb7, Tjp1, Clpx, Psme1, Timm13, Nedd4, Cep85, Ntmt1, Myl3, Babam2, Btg2, Tuba1b, Ankrd9, Nedd8, Sptbn1, Vdac2, Htra1, Psme4, Bckdk, Ppif, Dus1l, Rbpms2, Dyrk2, Sgcb,
Hhatl, Mims1, Wls, Igfbp6, Tppp3, Selenbp1, Grn, C18h18orf32, Dnajc15, Echs1, Cggbp1, Myadm, Clu, Tcp1, Rpl10a, Dock9, Anxa1, Cavin3, Map1a, Cd36, Gapvd1, Plpp3, Use1, Cd48, C1qc,
Hopx, Tyrobp
